BIBN-4096
Homo sapiens, Enrichr library LINCS L1000 Chem Pert Consensus Sigs

Set type: genes differentially expressed after treatment with a drug or compound
Resource: https://maayanlab.cloud/sigcom-lincs/#/Download

Up-regulated or higher (249):
LTF, GGA1, NEK2, POLG2, CKB, CTSZ, CCN2, DCT, FPGS, CLDN1, DYNC1I1, PXDN, MREG, ITGA6, GNAS, IGFBP4, TG, HES1, ATG4B, SLC47A1, PGAM1, NCAPD2, PLOD2, SNCA, ZFP36L1,
NID2, MYB, POU4F1, MMP3, GPER1, NXN, STK26, EIF5B, PIP, NBL1, PRKACA, KRT19, KANK2, PIP5K1B, SLCO4A1, GPX3, PLPP3, NDRG3, PAFAH1B1, LSP1, BANK1, MAGED1, DDAH1, SPOCK1, PLA2G7,
FUCA1, PRG2, MAGEA4, RFC5, KDM3A, POU2AF1, TPSB2, MYOF, AKR1B1, CD40, SOD2, HEPH, CTSK, MBNL1, POLE, GPATCH8, OLFM4, ITPR3, PRRX1, CPNE1, NT5E, ADGRG6, NUSAP1, TMEM158, SNX7,
CFAP298, DDX42, RERE, TTC3, KRT14, FBLN1, FZD1, RXRA, SERINC5, JCHAIN, MET, COQ8A, CWH43, NUCLEOLIN, CCNB2, CAMP, KRT7, BASP1, PAK4, PLEK2, PER3, PDGFRL, CHMP6, CDCP1, TJP2,
DLX5, SERPINF1, ANXA3, FTSJ3, MMP1, SPTAN1, ZBED1, ID2, TGM2, CNN3, LGR5, SFRP4, TFPI2, RNF128, CTSH, LUM, HSPH1, UBQLN2, GATA2, GLA, DHRS2, PTBP1, ENAH, OLFML2A, ID1,
DEK, CYP24A1, PLCB3, AUTS2, SRC, DIPK1A, VCL, STAT1, RABGAP1L, SLC39A14, CXCL9, CD9, NCOA6, FBXO11, GNA11, CTNND1, AHSG, DDX10, DHDDS, XK, MMP9, COL11A1, NKX3-1, CCN1, CCNB1,
TENT5A, SEMA3C, PTK2B, PLXNC1, CYP1B1, DEPTOR, TCF4, HK1, PRAME, PLXNB2, LASP1, MARCKS, ST6GALNAC2, MMP13, CTSB, CEACAM8, IQGAP1, TIMP3, ST3GAL5, MRPS16, CTNNAL1, TYRP1, KCNN2, QPCT, RNF144A,
PRELP, BICC1, PSMF1, YME1L1, CYP11B1, SMAD1, ACTN1, FANCL, SPRED2, LIPG, DUOX2, CORO2A, FOXE1, CHI3L1, HSD17B11, MMP12, TAX1BP3, PEG10, ACSL1, KIF18B, EHBP1, EPHA2, LAMB1, PTK2, S100A8,
OSBPL10, CD177, PLAU, TNS3, BPI, TPSAB1, SMARCA1, UBR4, SOCS2, COMP, ABCF1, CSGALNACT1, CLTA, ID3, TRIB2, VOPP1, LIMA1, VPREB3, PKM, AP2M1, MELK, GALNT1, KAZN, COL4A3, GLS,
RPN2, VCAM1, LRRC15, SPINT2, PANK2, CHMP3, RFTN1, ASPH, IARS2, DNAJB1, DEFA4, SLC25A14, SCAND1, ARMCX6, CLCA2, P4HTM, ST6GALNAC5, LITAF, ABL1, SPON1, CSF2RB, GLG1, S100A6, KMO

Down-regulated or lower (250):
ABCA3, ABHD4, ACKR3, ACLY, ACTA2, ACTG2, ADA, ADAM28, ADH1C, AGAP1, AGT, AK4, ALDH3A1, ALOX5AP, AMIGO2, ANPEP, APOBEC3G, AQP1, AREG, ARF6, ARPC3, ASF1A, ATAD2, ATF3, ATG3,
ATP1A2, ATP2B1, BPHL, C4BPA, CALB1, CASP7, CCL21, CCNA1, CD53, CD93, CD96, CEP57, CFD, CFI, CGRRF1, CHAC1, CHL1, CLDND1, CLEC2B, CLU, COL1A1, COL4A5, CP, CRNN, CRY1,
CRYAB, CTSC, CX3CR1, CXCL2, CXCL3, CYP1A1, DAPK1, DAZAP2, DCK, DCPH1, DCTN4, DEFB1, DES, DMAC2L, DNAJB9, DOCK10, DPYSL3, DYRK3, EAPP, ECI2, EFNA1, EGR3, ELF3, EPHA3, F13A1,
F8, FADS3, FAR2, FBLN5, FGB, FGF13, FILIP1L, FOXF1, FRY, FYB1, GAB2, GALNT6, GATA4, GATA6, GATM, GC, GCH1, GLIPR1, GOLT1B, GPM6A, GPR137B, GPR183, GRB14, GRB7, GSTA4,
GSTM3, HLA-DRA, HOPX, HOXB2, HOXC6, HP, HSPB8, HTATIP2, IGFBP2, IMPA2, ITM2A, JMJD6, KHDRBS3, KLK10, KLK6, KLK8, LAMA3, LDB3, LGALS4, LMCD1, LMO2, LPCAT1, LPL, LSM5, LTBP1,
MAFB, MAOB, MAP2K5, MB, MCL1, MED21, MEIS1, MEOX1, MGP, MKNK1, MMP7, MS4A6A, MTMR11, MTUS1, MXRA7, MYL12A, MYRF, NAT1, NCK1, NEDD9, NMRK1, NNMT, NPEPL1, NPIPB3, NPR3,
NREP, NRP1, OASL, OLR1, OPHN1, OXA1L, OXTR, PCSK6, PDLIM3, PDZD2, PDZK1, PDZK1IP1, PIR, PITX1, PLA1A, PLA2G2A, PLAAT3, PLAAT4, PLPPR4, PPARG, PTGER2, PTGIS, PTPRN2, RAB11FIP1, RAB17,
RAB20, RAB40B, RASSF2, REG1A, REG3A, RESF1, RGS1, RGS10, RHCG, RHOBTB1, RHOH, RNASE6, RNF125, RNF167, RPL10, RPS4Y1, RPS6KA2, RUNX1, SAMSN1, SCGB1D2, SCGB2A2, SELENOP, SERPINA3, SERPINB1, SERPINB2,
SLC30A1, SLC35A5, SLC38A1, SLC39A8, SLC4A4, SLURP1, SMARCD3, SORBS1, SPINK1, SPINK2, SPP1, SPRR1A, SPRR2B, SRGN, SRSF5, SSBP2, STK17A, STUB1, SYBU, SYNM, TAGLN2, TANK, TBXA2R, TCF21, TCIM,
TFPI, TGM1, TLE4, TLR4, TM2D3, TMED5, TMEM100, TMEM14A, TMEM176B, TNNT1, TP53BP2, TPBG, TRAM1, TRPS1, TSC22D3, TUBA1A, TUBB2A, TUBB2B, TYROBP, VDAC1, VTCN1, VWF, WLS, WSB1, YIPF5
